Organism: Mus musculus
Source: Enrichr library RNAseq Automatic GEO Signatures Mouse
Set type: genes differentially expressed between conditions of a GEO RNA-seq study

Up-regulated or higher (250):
Efemp2, Sp100, Hpcal1, Ncf2, Atp6ap2, Slfn2, Pik3cd, Emp3, Gla, P2rx4, Cd63, Ctsa, Sec24d, Cyba, Cd53, AI607873, Rab3il1, Samhd1, Lcp1, C1qb, Pstpip1, Nxpe5, Tlr1, Fga, Aebp1,
Fcgr4, Unc93b1, Arpc1b, H2-DMa, Bst1, Cd52, Sh3bgrl3, Mpeg1, Pdgfra, Mmp12, Lyz2, Sirpa, Clec4d, LHFP, Serping1, Hexb, Pik3cg, C1qc, Cerk, Sh3pxd2b, Gm11868, Lum, Sdcbp, Mx1, Mgat5,
Arhgdib, Cfb, Wdfy4, Treml6, Slc15a3, Plxnb2, Emb, Src, Fcgr1, Tyrobp, Cd200r1, Adam8, Itgb2, Tmem176a, Evi2a, Fgr, Ucp2, Fcgr2b, Efhd2, C4b, Sncg, Cfp, Icam1, Maoa, C5ar1,
H2-DMb1, Thy1, Lcp2, Atf3, Lrrc25, Lilrb4b, Lair1, Tmem176b, Cpxm1, Nckap1l, Cd68, Dab2, Vcam1, Ace, Sp140, Ftl1, Hk3, Hcls1, Fcer1g, Rassf2, Oas1g, Phf11b, Sp110, Akna, Nrros,
Nlrp1b, Ccl9, Prex1, Rap2b, Lbp, Ms4a6c, Ctsh, Otulinl, Jpt1, Capg, Tfec, Il13ra1, Cavin3, Marcksl1, Arhgap45, Ms4a6d, Lilrb4a, Ms4a7, Pirb, Cd300ld, Gpnmb, Slamf8, Ptpn1, P2ry6, Hpgds,
Slamf9, Man1c1, B4galnt1, Csf2rb2, Ptpn6, Sash3, Samd9l, Sh3bp2, Adgre1, Gadd45a, Cdh11, Serpinf1, Slfn8, Cxcl16, Ifi209, Anpep, Mrc2, Ms4a6b, Dennd2a, Ifi211, Vat1, Tlr13, Dok1, Bcl2a1b, Clic1,
Siglec1, Csf2ra, Ccr5, Pla1a, Ifi204, Coro1a, Ifi213, Cybb, Plek, Epsti1, Metrnl, Lgmn, Vav1, Prr13, Oas2, Alox5ap, Bicc1, Apod, Ifi205, C2, Il1rn, Crlf2, Timp1, Tmem106a, Emp1,
Fcgr3, Dock2, Emilin1, Aif1, Slc11a1, Lpcat2, Anxa4, Itgam, Tnfrsf1b, Tnfsf11, Lcn2, Il10, Plcg2, Renbp, Egfr, Ly86, Ctss, Psd4, Bgn, Medag, Bin2, Clec4a2, Laptm5, Rab32, Wfdc17,
Tifa, C1ra, Fermt3, Lgals3, Cyth4, Gusb, H2-Eb1, Pld4, Spi1, Fxyd5, Arrb2, Selplg, Oas3, Cndp2, Emilin2, Axl, Ptprc, Tpcn2, Slc9a9, Tpd52, Oas1a, Trim30a, Man2a1, Cotl1, Rac2,
Ccl6, Oasl2, Ikzf1, Cd72, Irf7, Ehd4, Mrc1, Arhgap30, Pik3r5, Fcrl2, Timp2, C1qa, Prrx2, Shisa5, Pcolce, Runx1, Zmynd15, Uap1l1, Cpne2, Sned1, B4galt5, Klrk1, Ctsc, Man1a, Litaf

Down-regulated or lower (250):
2300009A05Rik, Abcb6, Abcc10, Abcc8, Abcd4, Abhd15, Acaca, Acbd4, Ccr10, Aco1, Acsl1, Acss1, Akap1, Alkbh7, Angptl8, Ankef1, Apoc1, Arhgef9, Atg10, Atg4d, Atp5f1e, Atp5me, Atp5mg, Atp5mj, Atp5mk,
Atp5po, BC029214, Bcl9l, C1qtnf12, C330018D20Rik, C8g, Camsap3, Cbx4, Ccdc69, Ccs, Cdkn2c, Ces1f, Chchd3, Chchd7, Chrnb2, Churc1, Cib2, Cisd1, Cisd3, Cntnap1, Coa8, Cox20, Cox6c, Cox7c, Coxfa4,
Csad, Cxadr, Cyp1a1, D3Ertd751e, Decr2, Dgat2, Dgcr6, Dgkd, Dhrs7b, Dll4, Dnajc15, Dnajc4, Dok4, Dolk, Gpt, Echdc1, Ecsit, Elof1, Emc6, Fam13a, Fam186a, Fasn, Fastk, Fcor, Fmc1,
Fmo1, Fn3krp, Ganc, Gcat, Gid4, Gja1, Gm12338, Grcc10, Grhpr, Grik5, Gstz1, Gypc, H2-Q10, Hddc3, Hexim1, Hmgb3, Hmgcs1, Hmgn5, Hoxa4, Hsd11b1, Hsd17b10, Hsd17b8, Igsf21, Il17re, Isca2,
Isoc2b, Itga1, Kbtbd4, Kdg4, Klhdc7a, Kxd1, Kynu, L2hgdh, Lgals12, Lipt1, Lyrm7, Mab21l2, Mcrip2, Mecr, Micos10, Mif4gd, Miga2, Mmaa, Mmd2, Mmp15, Mpp2, Mrpl15, Mrpl18, Mrpl30, Mrpl34,
Mrpl42, Mrpl53, Mrpl55, Mrps15, Mrps21, Mrps24, Mtfp1, Mtg1, Myo5b, Naa10, Nap1l5, Ndufa1, Ndufa3, Ndufa5, Ndufa6, Ndufa7, Ndufa8, Ndufaf3, Ndufb11, Ndufb2, Ndufb3, Ndufb5, Ndufb7, Ndufb8, Ndufb9,
Ndufc1, Ndufs4, Ndufs5, Ndufs6, Negr1, Nes, Nit1, Nit2, Nmt2, Nol3, Nol4l, Nos3, Nr2f6, Ntrk3, Nudt13, Oxld1, Pam16l, Paqr9, Pcdh12, Pcsk4, Pdk1, Pfkfb3, Phb2, Pmf1, Poln,
Pomt1, Pop5, Ppara, Ppdpf, Ppp1r3d, Ppp1r9a, Prdm16, Prdm9, Prelid3b, Prkaca, Prox2, Ptdss2, Ptpn14, Ptpru, Pygb, Rap1gap, Rfxank, Rgl3, Ric8b, Rmnd1, Rnf152, Rnf24, Romo1, Rps6ka5, Rsph3a,
Rsph3b, S1pr5, Scarf1, Sdhaf1, Serhl, Sh3pxd2a, Sirt3, Slc19a1, Slc22a23, Slc24a3, Slc25a35, Slc25a44, Smarcd1, Smdt1, Smoc1, Sorcs2, Spata6l, Sytl1, Timcc, Timm13, Timm21, Timmdc1, Tkt, Tlcd1, Tmem120b,
Tmem242, Tmem50b, Tmem79, Tob1, Tomm40l, Traf4, Trappc6a, Tst, Txlng, Tysnd1, Uck1, Ucp3, Uqcr10, Uqcr11, Uqcrb, Uqcrh, Vegfa, Vil1, Xrcc3, Ybx2, Zbtb46, Zer1, Zfand1, Zfp768, Zpbp2

Gene list: Transcriptiomics Brown Adipocyte-Specific Beclin1 GSE148275 1
Study: GSE148275
